Set: Ethynodiol
Species: Homo sapiens
Database: Enrichr library LINCS L1000 Chem Pert Consensus Sigs
Set type: genes differentially expressed after treatment with a drug or compound
Resource: https://maayanlab.cloud/sigcom-lincs/#/Download

Up-regulated or higher (245):
ABL1, ABLIM1, ACAA2, ACAT2, ACLY, ACOT9, ACTA1, ACTA2, ADGRF5, ADM, AGPAT5, AGR2, AGTR1, AK1, AKR1C2, ALDH3B1, ANGPT2, ANGPTL2, ANOS1, ANXA1, APOLD1, AQP3, AREG, ARHGAP29, ARHGEF6,
ASAP2, ASCL1, ATP6V1G1, BAALC, BANK1, BBOX1, BMP2, BRINP3, CA12, CALCRL, CAMTA1, CASP10, CAST, CCN2, CD55, CDA, CDK2AP1, CEACAM6, CEBPD, CEMIP, CHGB, CLIC3, CNIH4, COL10A1, COL11A1,
COL9A2, CPB1, CPE, CR2, CRABP1, CRCT1, CRIP1, CRIP2, CRYAB, CSGALNACT1, CSK, CSNK2B, CSRP2, CTNND2, CXADR, CYB561, CYP1A1, DCX, DDAH1, DGKD, DIAPH1, DLC1, DSC2, DUOX1, DUOX2,
DUSP5, DYNLT1, EBNA1BP2, ELK3, ELMO1, ENOPH1, ENPP1, ERG, F2RL1, F5, FABP4, FABP5, FAM216A, FGFR4, GAP43, GFAP, GLTP, GNAS, GOLIM4, GPM6A, GPRC5A, GPSM2, GPX3, GREM1, HMGB2,
HOXC6, HSPA1A, HTRA1, HTRA2, ID3, IFI44, IFIT1, IFRD2, IGFBP5, INAVA, INHBA, INHBB, INSM1, IRX5, ISG15, JADE3, JUND, KIF1B, KLF2, KLF9, KRT81, LBH, LIMCH1, LMCD1, LMO3,
LOX, LPL, LRRN3, MAB21L2, MALL, MAP4K4, MAP7, MAP7D1, MARCKS, MARCKSL1, MDK, MLF1, MMP3, MTRR, MYCN, NETO2, NFIB, NFKB2, NINL, NKX2-2, NR1D2, NR4A2, NSDHL, NVL, OAS1,
OAS3, OSBPL8, PAK2, PALLD, PAX5, PAX6, PCDH9, PCNA, PCSK1, PCSK6, PDE4B, PDK4, PDLIM2, PDLIM3, PDZD2, PEG10, PIEZO1, PMEPA1, PMP2, PNMA2, PODXL, PPP2R5A, PPP3CA, PRDX1, PRKCQ,
PSCA, PSMD2, PTGER2, PTGES, PTP4A2, PTTG1IP, PTX3, RAB11A, RASGRP3, RBPJ, RCAN1, RHOB, RPS6KA2, RRP12, S100A10, S100P, SAP30, SCEL, SCG2, SCG3, SCG5, SCGB2A2, SCRG1, SDC2, SERPINA3,
SERPINB6, SGCB, SGCE, SIK1, SLC19A2, SLC75A1, SLPI, SMARCA1, SOX11, SPOCK2, SQLE, SRM, STMN2, STN1, SYCP2, TAGLN, TATDN2, TBC1D31, TBC1D9, TCTA, TCTN1, TENT5A, TFF1, TGFA, TGFB1,
TGM1, THBS2, TIMP3, TIPARP, TM4SF1, TMT1A, TNFRSF12A, TP53I3, TPPP3, TRIM14, TSPAN13, TSPAN7, TUBB2B, TXNL4A, UBE2E1, UBE2G2, USP7, ZDHHC11, ZIC1, ZSCAN18

Down-regulated or lower (245):
ACP5, ADA, ADAMDEC1, ADH1C, AKAP7, ALDH1A2, ANO1, AOC1, APOBEC3G, APOL1, ASRGL1, AURKB, BAD, BCHE, BNC2, BTG1, C1QA, C1QB, C1R, C1S, CADPS2, CASP1, CBX6, CCK, CCL2,
CCL4, CCN3, CCNB1, CD2, CD48, CD53, CD59, CD9, CFD, CHST2, CILP, CLDN10, CLEC10A, CLEC2B, CLIP3, CNN1, COL14A1, COL21A1, COL3A1, COL4A5, COL5A1, CORO1A, CPA3, CST3, CTNND1,
CTSB, CTSC, CTSH, CUX1, CX3CR1, CXCL13, CXCL9, CYBB, CYP39A1, DAB2, DCN, DCT, DMD, DNAJA3, DSE, DST, E2F2, EBI3, ECHDC2, EGFL6, EGR3, EIF5, EIF5A, EMX2, EPB41L2,
EPHX1, ERAP1, ESR1, ETV1, F13A1, FADS3, FBLN1, FGFR2, FGG, FHOD3, FMO3, FSTL1, FUT8, FXYD3, GABRP, GBP1, GCLC, GLA, GNA11, GPM6B, GPNMB, GPR137B, GPR143, GSDME, GTPBP8,
GYPC, GZMA, GZMB, HABP2, HAMP, HCLS1, HLA-DQA1, HLA-DRA, HMG20B, HNMT, HOXB2, HPGD, HSPA8, IDO1, IFI16, IFITM1, IGF1, IGSF6, IL2RB, IL33, IL7R, IRF4, IRF8, ITGA8, ITGAE,
JAG1, JCHAIN, KCNMB1, KIAA0753, KMO, KRT19, KYNU, LCK, LCP1, LDB2, LGALS3, LGR5, LHFPL2, LHFPL6, LMO4, LMOD1, LRP12, LSP1, LTBP3, LY96, LYN, LYZ, MAGEA3, MAGEA6, MAOA,
MAOB, MEIS2, MET, MITF, MKNK1, MLANA, MME, MMP12, MMP7, MPPED2, MS4A6A, MT1F, MT1G, MTCL1, MTERF3, MYCL, MYH11, MYLIP, NAV3, NCALD, NCK1, NNT, NR2F2, NR3C1, NRGN,
NUSAP1, NYNRIN, OAT, OGN, OLFM4, OSR2, OVGP1, P2RY14, P3H2, PAGE4, PIR, PISD, PLAGL1, PLEK, PLEKHA5, PLOD2, PLTP, PMP22, PPM1H, PRAME, PSMB4, PTGDS, PTGER4, PTGIS, PTPRM,
PUF60, RAB11FIP2, RAB38, RAD51C, RESF1, RGS20, RNF128, RPRM, RPS4Y1, S100A8, SEMA4C, SERPINF1, SLC15A2, SLC24A3, SLC35F2, SLIT2, SMC1A, SMTN, SOAT1, SP140L, SPON1, SRGN, SRPX, STUB1, SULT1A1,
SVIL, TGM2, TLE4, TNFAIP2, TNFAIP8, TNFRSF25, TNS3, TP63, TPSAB1, TSPOAP1, TST, TXNDC9, TYR, UCHL1, VCAM1, VTCN1, WFDC1, WFDC2, WT1, XCL1
